Organism: Homo sapiens
Source: Enrichr library LINCS L1000 Chem Pert
Set type: genes differentially expressed after treatment with a drug or compound
Resource: https://clue.io/

Up-regulated or higher (22):
CHAC1 COCH HUNK JMJD7 LHCGR MAP2K2 MEIS3P1 MLNR MT1G MTMR7 NBR1 NCR3 NPEPL1 NPHP4 NR0B2 PGAM1 RPA1 RPL18 RPS6KB1 RREB1 TBC1D1 WASHC3

Down-regulated or lower (18):
AAK1, ACOX1, ADGRB1, ANAPC5, APOE, ASGR1, ATF7IP, ATXN2L, AURKA, BAHD1, BCL11A, CCDC22, CDT1, DPY19L2P2, DUSP1, NR2C2, PPP1R17, PRRC2C

Set: CPC012 A375 6H-BRD-K88556033-10.0
